Sonidegib_NCI-H661
Homo sapiens, Harmonizome dataset Tahoe Therapeutics Tahoe 100M Perturbation Atlas

Sonidegib perturbation in NCI-H661 cell line (Tahoe Therapeutics)

Set type: drug perturbation
Association: gene-drug perturbation associations by differential expression of gene following drug perturbation
Measurement: gene expression by RNA-seq

Increased expression (100):
- HSP90AB1 (heat shock protein 90 alpha family class B member 1)
- PABPC1 (poly(A) binding protein cytoplasmic 1)
- HDAC9 (histone deacetylase 9)
- PEG10 (paternally expressed 10)
- COL5A2 (collagen type V alpha 2 chain)
- H1-4 (H1.4 linker histone, cluster member)
- ZNF292 (zinc finger protein 292)
- EEF2 (eukaryotic translation elongation factor 2)
- CDH10 (cadherin 10)
- HSP90AA1 (heat shock protein 90 alpha family class A member 1)
- HSPD1 (heat shock protein family D (Hsp60) member 1)
- POLR2A (RNA polymerase II subunit A)
- EEF1A1 (eukaryotic translation elongation factor 1 alpha 1)
- HNRNPA2B1 (heterogeneous nuclear ribonucleoprotein A2/B1)
- SUPT5H (SPT5 homolog, DSIF elongation factor subunit)
- SEMA3C (semaphorin 3C)
- ZEB2 (zinc finger E-box binding homeobox 2)
- MYH9 (myosin heavy chain 9)
- HNRNPU (heterogeneous nuclear ribonucleoprotein U)
- YWHAE (tyrosine 3-monooxygenase/tryptophan 5-monooxygenase activation protein epsilon)
- PGAP1 (post-GPI attachment to proteins inositol deacylase 1)
- SETD5 (SET domain containing 5)
- CALR (calreticulin)
- TRPS1 (transcriptional repressor GATA binding 1)
- FNDC3B (fibronectin type III domain containing 3B)
- SNRNP200 (small nuclear ribonucleoprotein U5 subunit 200)
- PDGFC (platelet derived growth factor C)
- NCKAP1 (NCK associated protein 1)
- RPL3 (ribosomal protein L3)
- PRKDC (protein kinase, DNA-activated, catalytic subunit)
- ANKRD11 (ankyrin repeat domain 11)
- PUM1 (pumilio RNA binding family member 1)
- ZFAND3 (zinc finger AN1-type containing 3)
- APP (amyloid beta precursor protein)
- MEMO1 (mediator of cell motility 1)
- KMT2E (lysine methyltransferase 2E (inactive))
- TRA2A (transformer 2 alpha homolog)
- NPM1 (nucleophosmin 1)
- GAPDH (glyceraldehyde-3-phosphate dehydrogenase)
- CSDE1 (cold shock domain containing E1)
- UBR5 (ubiquitin protein ligase E3 component n-recognin 5)
- FOXP2 (forkhead box P2)
- TSC22D2 (TSC22 domain family member 2)
- SET (SET nuclear proto-oncogene)
- NTM (neurotrimin)
- PPIA (peptidylprolyl isomerase A)
- ITGB1 (integrin subunit beta 1)
- CDC73 (cell division cycle 73)
- MDM2 (MDM2 proto-oncogene)
- PTK2 (protein tyrosine kinase 2)
- HNRNPA1 (heterogeneous nuclear ribonucleoprotein A1)
- SRRM2 (serine/arginine repetitive matrix 2)
- NACA (nascent polypeptide associated complex subunit alpha)
- DYRK1A (dual specificity tyrosine phosphorylation regulated kinase 1A)
- APLP2 (amyloid beta precursor like protein 2)
- ARRDC3 (arrestin domain containing 3)
- BAZ2A (bromodomain adjacent to zinc finger domain 2A)
- ADAM9 (ADAM metallopeptidase domain 9)
- PCBP2 (poly(rC) binding protein 2)
- EIF4G2 (eukaryotic translation initiation factor 4 gamma 2)
- OLA1 (Obg like ATPase 1)
- COL11A1 (collagen type XI alpha 1 chain)
- SCAF8 (SR-related CTD associated factor 8)
- ANXA1 (annexin A1)
- RASAL2 (RAS protein activator like 2)
- NAP1L1 (nucleosome assembly protein 1 like 1)
- PRPF8 (pre-mRNA processing factor 8)
- MKLN1 (muskelin 1)
- POLR2B (RNA polymerase II subunit B)
- ADNP (activity dependent neuroprotector homeobox)
- DNAJC5 (DnaJ heat shock protein family (Hsp40) member C5)
- FBXO11 (F-box protein 11)
- ACSL3 (acyl-CoA synthetase long chain family member 3)
- MTF2 (metal response element binding transcription factor 2)
- CORO1C (coronin 1C)
- CDH6 (cadherin 6)
- RLF (RLF zinc finger)
- SF3B1 (splicing factor 3b subunit 1)
- SRRM1 (serine and arginine repetitive matrix 1)
- JARID2 (jumonji and AT-rich interaction domain containing 2)
- AKAP13 (A-kinase anchoring protein 13)
- TRIO (trio Rho guanine nucleotide exchange factor)
- RBM33 (RNA binding motif protein 33)
- PUM2 (pumilio RNA binding family member 2)
- LUC7L3 (LUC7 like 3 pre-mRNA splicing factor)
- RPS3 (ribosomal protein S3)
- MYO10 (myosin X)
- GPC4 (glypican 4)
- CALCR (calcitonin receptor)
- IGF1R (insulin like growth factor 1 receptor)
- HECTD1 (HECT domain E3 ubiquitin protein ligase 1)
- ZNF608 (zinc finger protein 608)
- RSRC2 (arginine and serine rich coiled-coil 2)
- PLEKHB2 (pleckstrin homology domain containing B2)
- SEMA3A (semaphorin 3A)
- RHOA (ras homolog family member A)
- RAB3GAP1 (RAB3 GTPase activating protein catalytic subunit 1)
- EPB41L2 (erythrocyte membrane protein band 4.1 like 2)
- ADGRG6 (adhesion G protein-coupled receptor G6)
- WDR43 (WD repeat domain 43)

Decreased expression (100):
- TMSB10 (thymosin beta 10)
- VIM (vimentin)
- CTNNA2 (catenin alpha 2)
- PTMA (prothymosin alpha)
- CADM2 (cell adhesion molecule 2)
- RPL35A (ribosomal protein L35a)
- RPLP1 (ribosomal protein lateral stalk subunit P1)
- IMMP2L (inner mitochondrial membrane peptidase subunit 2)
- CTNNA3 (catenin alpha 3)
- ISG15 (ISG15 ubiquitin like modifier)
- HCN1 (hyperpolarization activated cyclic nucleotide gated potassium channel 1)
- SNX6 (sorting nexin 6)
- CNRIP1 (cannabinoid receptor interacting protein 1)
- RPS16 (ribosomal protein S16)
- HMGB1 (high mobility group box 1)
- IRF2BP2 (interferon regulatory factor 2 binding protein 2)
- MARCKS (myristoylated alanine rich protein kinase C substrate)
- CDH4 (cadherin 4)
- RPL34 (ribosomal protein L34)
- NEBL (nebulette)
- RPS21 (ribosomal protein S21)
- GALNTL6 (polypeptide N-acetylgalactosaminyltransferase like 6)
- MYL12B (myosin light chain 12B)
- XIAP (X-linked inhibitor of apoptosis)
- ARL6IP1 (ARL6 interacting reticulophagy regulator 1)
- COL1A2 (collagen type I alpha 2 chain)
- CENPF (centromere protein F)
- HMCN1 (hemicentin 1)
- PLPP1 (phospholipid phosphatase 1)
- YWHAZ (tyrosine 3-monooxygenase/tryptophan 5-monooxygenase activation protein zeta)
- RPL12 (ribosomal protein L12)
- NXN (nucleoredoxin)
- ERC2 (ELKS/RAB6-interacting/CAST family member 2)
- JMJD1C (jumonji domain containing 1C)
- HSPA5 (heat shock protein family A (Hsp70) member 5)
- KPNB1 (karyopherin subunit beta 1)
- SGO2 (shugoshin 2)
- RAB31 (RAB31, member RAS oncogene family)
- CSMD3 (CUB and Sushi multiple domains 3)
- HS3ST5 (heparan sulfate-glucosamine 3-sulfotransferase 5)
- PRELID2 (PRELI domain containing 2)
- TBL1X (transducin beta like 1 X-linked)
- CAVIN1 (caveolae associated protein 1)
- RPS27 (ribosomal protein S27)
- KLHL5 (kelch like family member 5)
- PARD3B (par-3 family cell polarity regulator beta)
- PDS5A (PDS5 cohesin associated factor A)
- GARS1 (glycyl-tRNA synthetase 1)
- FAM177A1 (family with sequence similarity 177 member A1)
- ATF4 (activating transcription factor 4)
- ZC3H12B (zinc finger CCCH-type containing 12B)
- IFIH1 (interferon induced with helicase C domain 1)
- S100A6 (S100 calcium binding protein A6)
- B2M (beta-2-microglobulin)
- HMGA1 (high mobility group AT-hook 1)
- MEIS2 (Meis homeobox 2)
- MRPS6 (mitochondrial ribosomal protein S6)
- RIMS2 (regulating synaptic membrane exocytosis 2)
- SOX2 (SRY-box transcription factor 2)
- TPST1 (tyrosylprotein sulfotransferase 1)
- SCD (stearoyl-CoA desaturase)
- WASF2 (WASP family member 2)
- RAD51B (RAD51 paralog B)
- UBE2R2 (ubiquitin conjugating enzyme E2 R2)
- CBX3 (chromobox 3)
- THOC2 (THO complex subunit 2)
- HSPB1 (heat shock protein family B (small) member 1)
- P4HA1 (prolyl 4-hydroxylase subunit alpha 1)
- G2E3 (G2/M-phase specific E3 ubiquitin protein ligase)
- FSCN1 (fascin actin-bundling protein 1)
- RSL1D1 (ribosomal L1 domain containing 1)
- ASPM (assembly factor for spindle microtubules)
- RNF149 (ring finger protein 149)
- LGALS1 (galectin 1)
- LPGAT1 (lysophosphatidylglycerol acyltransferase 1)
- URI1 (URI1 prefoldin like chaperone)
- YWHAB (tyrosine 3-monooxygenase/tryptophan 5-monooxygenase activation protein beta)
- PALLD (palladin, cytoskeletal associated protein)
- RPL9 (ribosomal protein L9)
- RALGAPA1 (Ral GTPase activating protein catalytic subunit alpha 1)
- DLG1 (discs large MAGUK scaffold protein 1)
- DDX17 (DEAD-box helicase 17)
- MAP4 (microtubule associated protein 4)
- FBXO27 (F-box protein 27)
- PACS1 (phosphofurin acidic cluster sorting protein 1)
- MAP1B (microtubule associated protein 1B)
- ATP5F1E (ATP synthase F1 subunit epsilon)
- GRK3 (G protein-coupled receptor kinase 3)
- PNRC1 (proline rich nuclear receptor coactivator 1)
- EXOC6B (exocyst complex component 6B)
- TBC1D32 (TBC1 domain family member 32)
- AKT3 (AKT serine/threonine kinase 3)
- CENPE (centromere protein E)
- UBE2D2 (ubiquitin conjugating enzyme E2 D2)
- ZNF217 (zinc finger protein 217)
- FOXK1 (forkhead box K1)
- ULK4 (unc-51 like kinase 4)
- RPLP2 (ribosomal protein lateral stalk subunit P2)
- CDK13 (cyclin dependent kinase 13)
- TXNRD1 (thioredoxin reductase 1)
